Set: Jak1 Ko Wt Lt-Hscs GSE85745 1
Species: Mus musculus
Database: Enrichr library RNAseq Automatic GEO Signatures Mouse
Study: GSE85745
Set type: genes differentially expressed between conditions of a GEO RNA-seq study

Up-regulated or higher (250):
Slc13a2, Ncam2, Sike1, Gm7162, Gimap3, Csrnp3, Slc19a3, Lrrc23, Rhag, Armcx6, Nxpe4, Slc4a10, Dsc2, 1700003E16Rik, Jph4, Zfr2, Dusp4, Pcsk6, Spag1, Rtn1, Cfap69, Syt14, Flt3, BC026585, D630039A03Rik,
Bend7, Spocd1, Gm44060, Tox, Sytl1, Gpr45, Lama4, Ccdc112, Pbld2, Chad, Aoah, Cubn, Stard6, 1700001J11Rik, B430203G13Rik, Bpifb5, Pgap1, Hacd4, Cdh23, Ccdc183, Cyp39a1, Tmcc3, Klf4, Fam161a, Pfn2,
Mn1, Dok3, Spi1, Fam43a, Rcsd1, Rgs8, Satb1, Myo15b, Gas6, Tle2, Nipal2, Lamb3, Prex2, Dgat2, Gm4366, Ttyh1, Dsg2, Dkk2, Sox18, Rhbdf1, Ppfibp2, Catsperd, Rnf208, Rps26-ps1, 1700020L24Rik,
Tnni2, Fam181b, Slc16a9, Ncmap, Ankef1, Cd247, Ces5a, Kank1, Reck, Plekhg1, Tmem220, Tmem125, Emcn, Igf1, Map3k8, Aqp11, Shisa9, Adgre4, Tnf, Kash5, Hebp2, Apoo-ps, H4c16, Il17re, Atp1b1,
Fam13a, Grin2b, Or52n4, Chrnb1, Rex2, Afmid, Stoml1, Rora, Cyp26b1, Hivep3, Gm28308, Pkp2, Dnajb3, Runx1t1, Alg13, Garin5a, Xlr3a, Lmln, Zfp575, Lin28b, Gm6311, Slc9b2, Tubb6, Hpgds, Enpp6,
Fndc4, Medag, P2ry10, Ndp, Dennd1c, Gm3468, Rtkn, Schip1, Ltb, Kazald1, Lax1, Trpt1, Smc1b, Pnma1, Luzp2, Cpne8, Rimbp3, Abtb1, Krt8, Mmp16, Veph1, Ptges, Tulp4, Rbm11, Dusp29,
Scn2a, Chst7, Gjb3, Gm16209, Clec7a, Fam135a, Adss1, Btnl12, 9030619P08Rik, Dbn1, Eln, Ccdc125, Rgs7bp, Tnfsfm13, Krt7, Rpl17-ps10, AA414768, Lbhd2, Fam241b, Cldn7, Gm14414, Agbl1, Scaper, Kcp, Zmat1,
Rilpl2, Ryr3, Esrp2, Dok6, Auts2, Prom2, Pde4d, Htra3, Ntf5, Ddx4, Ccdc150, Tinagl1, Chrm3, Phldb2, B3gnt8, Gdap1, Aph1c, Akr1c19, Gli2, Mmp28, Rapgef4, Mettl27, Gapdhs, Klhdc8b, Nudt11,
Pdk4, Clec9a, Il17rb, Pou2af3, Slc26a11, Rasa4, Unc5cl, Atat1, Frmd5, Ica1l, G430095P16Rik, Gm28053, Hmga2, Ebi3, Trbv1, Gm20431, Dixdc1, Kynu, Brsk2, Fmn2, Ndnf, 4933408J17Rik, Npas3, Hapln3, Tymp,
Rfx8, Nox1, Igf2, Skint3, Hoxa9, Gask1b, Speg, BC067074, Gm5148, Gm14434, Flrt3, Tmtc1, Ldb2, Pgbd1, Pglyrp1, Crispld2, Ildr1, Selenbp2, Nlrp10, Gm6807, Fcer1g, Nkiras1, Dcaf12l2, Dmc1, Samd15

Down-regulated or lower (250):
Aars1 Ache Ackr1 Adar Adcy4 Akap12 Aldh18a1 Alox5 Amotl2 Apol7b Apol7e Apol9a Aqp1 Arhgap19 Arhgef16 Art2b Atp1b2 Rad54l B3galt1 Batf2 Bcl2l1 Btg2 Btnl9 C4b Cavin2
Cc2d2b Ccl19-ps4 Cd53 Cd74 Cdc42ep4 Ces2g Ciita Ckap2l Clca3a1 Clu Cmpk2 Cnr2 Cnst Col18a1 Col5a1 Csrp3 Cttn Cxcl10 Cxcl11 Cxcl9 Ddx60 Dhx58 Dlg3 Dtna Dtx3l
Ehd3 Emp2 Endod1 Enpep Epor Erbb3 Etf1 F2r F2rl2 F830016B08Rik Fbn1 Fcer1a Fitm1 Fyb1 Gata1 Gbp10 Gbp2 Gbp3 Gbp4 Gbp7 Gbp8 Gm12020 Gm12185 Gm12250 Gm12529
Gm13394 Gm17067 Gm19684 Gm4841 Gm5970 Gm7334 Grhl1 Gvin-ps2 Gvin-ps4 Gvin1 Gvin2 Gvin3 Gvin4 H2-Aa H2-Ab1 H2-Eb1 H2-Q10 H2-Q5 H2-Q6 H2-Q7 H2-T10 H2-T22 H2-T5 Herc6 Hps4
Hsph1 I830077J02Rik Ifi203-ps Ifi206 Ifi213 Ifi27 Ifi27l2a Ifi44 Ifit1 Ifit3 Igtp Iigp1 Iigp1c Il18bp Il1b Il27 Incenp Insrr Irag1 Irf1 Irf7 Irf9 Irgm2 Isg15 Itga2b
Itga8 Itgb2 Itgb3 Kalrn Kbtbd8 Kcnj5 Kif2c Kif4 Kifc3 Klhl25 Ldlr LHFP Lifr Ly6a Majin Mapk11 Matn4 Mcm10 Mcm2 Mcm5 Mfsd2b Micu1 Mrip-ps Ms4a6c Muc13
Muc5ac Mx1 Mx2 Nalf1 Nampt Narf Ndrg1 Nectin2 Nlrc5 Nrap Nrp1 Nsl1 Oas1a Oas1g Oas2 Oas3 Oasl1 Oasl2 Ogfr Or10x1 Or10x4 Or2v1 P2ry1 Pacsin1 Parm1
Parp11 Parp9 Pdcd4 Pde10a Pf4 Phf11d Pira1 Pla2g4c Plac8 Plek Pnldc1 Pparg Rab27b Rangap1 Reep2 Rgs10 Rhbg Rigi Ripor3 Robo3 Rsad2 Rtp4 Samd9l Saxo6 Scly
Selp Sla Serpina3f Serpinb10 Serpine2 Serping1 Sfrp1 Slc14a1 Slc14a2 Slc22a3 Slc24a3 Slc35d3 Slc45a3 Slc4a8 Slc6a3 Slco2a1 Slfn5 Slfn8 Slpi Sntb1 Sntg2 Socs3 Sprr2a2 Stat1 Stat2
Tap1 Tcam1 Tdrd7 Tent5a Tgfbi Tgfbr3 Tgtp1 Tgtp2 Tlr12 Tmod1 Tnfsf10 Treml1 Trim12c Tuba8 Uba7 Ubash3a Ufsp1 Usp18 Usp40 Vcl Vwf Xaf1 Zbp1 Zeb2 Zfp324
